CPC015 A549 24H-paroxetine hydrochloride-10.0
Homo sapiens, Enrichr library LINCS L1000 Chem Pert

Set type: genes differentially expressed after treatment with a drug or compound
Resource: https://clue.io/

Up-regulated or higher (80):
AK2, CASP6, COL19A1, NYX, MARCKS, GNG5, ABHD2, NAXD, BUB1, ICAM1, TMEM258, CD40, PRY, ATOSB, PSMA7, TIPARP, BMP3, CIZ1, OR10J1, AMZ2, DNAJC9, CHRDL1, BAHD1, DDX52, CLN5,
CDK2, KHDRBS3, COX5A, BAG5, PLS1, ABL1, CTBP2, BAZ2A, ATP2B4, GNB5, DCTN5, HERC5, CIB2, ATP6V0C, B3GAT1, CPNE1, HRH3, RENBP, AKR1C1, DPM2, CDS2, KIF17, SORBS3, NRF1, TCTA,
HSPA1A, KRT4, KLF3-AS1, CASP10, ADRA1A, ADGRB1, KAT7, TRIM13, CYTH1, HBB, SHTN1, NRSN2, CBFA2T2, NRTN, IL16, ARID5B, NTRK2, CHCHD7, CASQ2, ATXN7L1, ATP6V0E1, CFAP45, ATF4, ASMT, DHRS12,
LCN2, LOC100499177, MAPKBP1, ADO, APEH

Down-regulated or lower (104):
MAPKAPK5, LIN7A, NALF2, RIMS2, HUNK, BCAR3, BMP10, RPA1, ABCA2, XBP1, CEND1, C1orf35, CCNK, COX7B, GUF1, CALU, XPNPEP2, CCNC, RBCK1, BDH2, RBM15B, IL6ST, GJB3, NR3C1, H2AC4,
PSMD10, LAMA2, CHRNA4, CDH18, COMMD8, CYP4A11, XK, CYP51A1, LINC00339, WASHC4, GPX7, PTPN21, NPR2, DPT, KLHL11, ITCH, IMPDH1, REG1A, BIN1, IPO9, HMOX1, CLDN15, CDH6, AKT1, SYNRG,
CLDN9, DAXX, P2RY14, DAPK3, OLFML2B, MTCL1, ANKHD1, KIAA0485, PPFIBP2, CARMIL1, ACTG1, CD47, FBXO9, LAMB4, HDC, HMGCR, LSR, CCKAR, UBE3C, PNMA2, EPOR, PKLR, PPIA, USP7, EID1,
CMAS, BTD, DBH, SOX11, SLC29A1, PIN1, KCND2, NPEPL1, CDKN2D, GFI1B, REEP4, ATP5MJ, AMH, RFPL2, DYRK1B, KCND3, KRT5, ASF1A, PLSCR2, NPAS2, COL4A3, ANKLE2, RREB1, LRRC14, TRPM3,
LHCGR, PLXNA1, H2BC8, SULT1E1
